Set: Lucanthone_A-172
Species: Homo sapiens
Database: Harmonizome dataset Tahoe Therapeutics Tahoe 100M Perturbation Atlas
Description: Lucanthone perturbation in A-172 cell line (Tahoe Therapeutics)
Set type: drug perturbation
Association: gene-drug perturbation associations by differential expression of gene following drug perturbation
Measurement: gene expression by RNA-seq

Increased expression (100):
- DCBLD2 (discoidin, CUB and LCCL domain containing 2)
- SOD2 (superoxide dismutase 2)
- FNDC3B (fibronectin type III domain containing 3B)
- HIVEP3 (HIVEP zinc finger 3)
- ITGB1 (integrin subunit beta 1)
- KLF7 (KLF transcription factor 7)
- APP (amyloid beta precursor protein)
- COL3A1 (collagen type III alpha 1 chain)
- PPFIBP1 (PPFIB scaffold protein 1)
- PALM2AKAP2 (PALM2 and AKAP2 fusion)
- TMSB4X (thymosin beta 4 X-linked)
- ATP13A3 (ATPase 13A3)
- MT2A (metallothionein 2A)
- TNIP1 (TNFAIP3 interacting protein 1)
- HLA-B (major histocompatibility complex, class I, B)
- WWTR1 (WW domain containing transcription regulator 1)
- RTN4 (reticulon 4)
- PRRC2C (proline rich coiled-coil 2C)
- TPM3 (tropomyosin 3)
- PLAT (plasminogen activator, tissue type)
- NAV1 (neuron navigator 1)
- ABTB2 (ankyrin repeat and BTB domain containing 2)
- AKT3 (AKT serine/threonine kinase 3)
- MTSS1 (MTSS I-BAR domain containing 1)
- HSP90AB1 (heat shock protein 90 alpha family class B member 1)
- FCHSD2 (FCH and double SH3 domains 2)
- PTMA (prothymosin alpha)
- B2M (beta-2-microglobulin)
- CALM2 (calmodulin 2)
- ZNF292 (zinc finger protein 292)
- GLS2 (glutaminase 2)
- NPM1 (nucleophosmin 1)
- AUTS2 (activator of transcription and developmental regulator AUTS2)
- YWHAQ (tyrosine 3-monooxygenase/tryptophan 5-monooxygenase activation protein theta)
- GOLGA4 (golgin A4)
- RLF (RLF zinc finger)
- TXNRD1 (thioredoxin reductase 1)
- NHS (NHS actin remodeling regulator)
- YWHAG (tyrosine 3-monooxygenase/tryptophan 5-monooxygenase activation protein gamma)
- HLA-C (major histocompatibility complex, class I, C)
- OGA (O-GlcNAcase)
- AFAP1 (actin filament associated protein 1)
- ABTB3 (ankyrin repeat and BTB domain containing 3)
- DPYSL3 (dihydropyrimidinase like 3)
- RBM39 (RNA binding motif protein 39)
- FTH1 (ferritin heavy chain 1)
- PLEC (plectin)
- TNFAIP2 (TNF alpha induced protein 2)
- HNRNPU (heterogeneous nuclear ribonucleoprotein U)
- TUSC3 (tumor suppressor candidate 3)
- DENND5A (DENN domain containing 5A)
- PRKD3 (protein kinase D3)
- PSD3 (pleckstrin and Sec7 domain containing 3)
- SMURF1 (SMAD specific E3 ubiquitin protein ligase 1)
- SKP1 (S-phase kinase associated protein 1)
- MAP3K5 (mitogen-activated protein kinase kinase kinase 5)
- BIRC2 (baculoviral IAP repeat containing 2)
- EPN2 (epsin 2)
- LHFPL6 (LHFPL tetraspan subfamily member 6)
- ANKRD10 (ankyrin repeat domain 10)
- TSPAN9 (tetraspanin 9)
- LUC7L3 (LUC7 like 3 pre-mRNA splicing factor)
- ANKRD33B (ankyrin repeat domain 33B)
- WTAP (WT1 associated protein)
- COL1A2 (collagen type I alpha 2 chain)
- MRTFA (myocardin related transcription factor A)
- USP34 (ubiquitin specific peptidase 34)
- PTPN1 (protein tyrosine phosphatase non-receptor type 1)
- FBXL20 (F-box and leucine rich repeat protein 20)
- PNRC1 (proline rich nuclear receptor coactivator 1)
- RRBP1 (ribosome binding protein 1)
- NAMPT (nicotinamide phosphoribosyltransferase)
- HLA-E (major histocompatibility complex, class I, E)
- UIMC1 (ubiquitin interaction motif containing 1)
- STX1A (syntaxin 1A)
- STC1 (stanniocalcin 1)
- USP47 (ubiquitin specific peptidase 47)
- ARHGAP5 (Rho GTPase activating protein 5)
- YWHAE (tyrosine 3-monooxygenase/tryptophan 5-monooxygenase activation protein epsilon)
- UBE2E1 (ubiquitin conjugating enzyme E2 E1)
- HNRNPA3 (heterogeneous nuclear ribonucleoprotein A3)
- FBN1 (fibrillin 1)
- RPL37A (ribosomal protein L37a)
- NCOA1 (nuclear receptor coactivator 1)
- SLC25A37 (solute carrier family 25 member 37)
- KDM3A (lysine demethylase 3A)
- RICTOR (RPTOR independent companion of MTOR complex 2)
- SUB1 (SUB1 regulator of transcription)
- NFE2L2 (NFE2 like bZIP transcription factor 2)
- ADAM19 (ADAM metallopeptidase domain 19)
- HNRNPA2B1 (heterogeneous nuclear ribonucleoprotein A2/B1)
- S100A4 (S100 calcium binding protein A4)
- PPP3CC (protein phosphatase 3 catalytic subunit gamma)
- HIBCH (3-hydroxyisobutyryl-CoA hydrolase)
- VCL (vinculin)
- NFE2L1 (NFE2 like bZIP transcription factor 1)
- BLTP3B (bridge-like lipid transfer protein family member 3B)
- CFLAR (CASP8 and FADD like apoptosis regulator)
- GPC6 (glypican 6)
- SECISBP2L (SECIS binding protein 2 like)

Decreased expression (100):
AKAP12, IGFBP3, NDRG1, SERPINE1, COL8A1, LOX, ADAMTS6, COL5A1, DLG1, HSPA5, PODXL, CANX, TRIO, IFIT2, KCNQ5, HSP90B1, CDH13, EGFR, GAPDH, SLC39A11, CD109, ZC3HAV1, P4HB, ABI3BP, SEMA5A,
PRELID2, COL5A2, PRKAG2, PKM, CENPF, RIGI, ITGA5, SP100, TEAD1, IFIT3, RBMS3, INTS6, ARHGEF10, TIMP2, TTC3, ZFP36L1, TAGLN2, PBX3, MYADM, MAP1B, ABL2, AHNAK, ZBTB20, ABCC4, SH3BP5,
ANKIB1, RPS6KC1, MYOF, FBXL7, ZMIZ1, MRPS6, TENM3, MACF1, IMMP2L, CDC42EP3, SAMD9, RPS6KA2, VIM, LDHA, MAPKAP1, ENO1, FNDC3A, FNIP1, FSTL1, MARCKS, L1CAM, LIMCH1, UAP1, POTEF, CUX1,
MMP12, PEA15, CCND1, CALU, PTPN14, SIPA1L3, IFIH1, RASAL2, MTCL1, PDE4D, FN1, GBE1, DCLK2, SRPK2, EFNA5, PFN1, IRF2BP2, RPTOR, JAZF1, CACNA2D3, CDK13, GLG1, XKR6, IARS1, TOP2A
